# CPC013 HT29 6H-s1249-10.0

Organism: Homo sapiens
Source: Enrichr library LINCS L1000 Chem Pert
Set type: genes differentially expressed after treatment with a drug or compound
Resource: https://clue.io/

Up-regulated or higher (42):
AKR1B1 AMDHD2 AP2B1 APOA1 ARHGAP11A ARHGAP33 BAHCC1 CAPN10 CAPN9 CARMIL1 CCL17 CEP68 CLU COL4A3 COPZ1 DECR2 DLEC1 DMAC2 DTX2 ENSA GRK6 HNRNPAB HTR5A HUS1 IFNW1
IL22RA1 ITCH KCND3 LDOC1 LHCGR MIA2 OGT PAX4 PGGT1B PLCE1 PPP2R5D PRR16 RNF19B SASH3 SH3BP5 TAF1D UTP14A

Down-regulated or lower (90):
- DEPDC5 (DEP domain containing 5, GATOR1 subcomplex subunit)
- DAP (death associated protein)
- HR (HR lysine demethylase and nuclear receptor corepressor)
- FOXO4 (forkhead box O4)
- NPEPL1 (aminopeptidase like 1)
- FTSJ1 (FtsJ RNA 2'-O-methyltransferase 1)
- PCM1 (pericentriolar material 1)
- BIN3-IT1 (BIN3 intronic transcript 1)
- HROB (homologous recombination factor with OB-fold)
- AICDA (activation induced cytidine deaminase)
- DNAJA3 (DnaJ heat shock protein family (Hsp40) member A3)
- ASB1 (ankyrin repeat and SOCS box containing 1)
- PAK6 (p21 (RAC1) activated kinase 6)
- FERMT2 (FERM domain containing kindlin 2)
- ATRN (attractin)
- ANXA5 (annexin A5)
- CHIC2 (cysteine rich hydrophobic domain 2)
- ANKRD27 (ankyrin repeat domain 27)
- ARID4B (AT-rich interaction domain 4B)
- CA4 (carbonic anhydrase 4)
- STAT5B (signal transducer and activator of transcription 5B)
- CLEC16A (C-type lectin domain containing 16A)
- AURKA (aurora kinase A)
- GRB10 (growth factor receptor bound protein 10)
- NUS1P3 (NUS1 pseudogene 3)
- LHX1 (LIM homeobox 1)
- ICAM3 (intercellular adhesion molecule 3)
- GPR25 (G protein-coupled receptor 25)
- OXCT1 (3-oxoacid CoA-transferase 1)
- STAT3 (signal transducer and activator of transcription 3)
- DAG1 (dystroglycan 1)
- HDAC6 (histone deacetylase 6)
- HAND2 (heart and neural crest derivatives expressed 2)
- C6orf120 (chromosome 6 open reading frame 120)
- RECK (reversion inducing cysteine rich protein with kazal motifs)
- RPN1 (ribophorin I)
- METRN (meteorin, glial cell differentiation regulator)
- TP53BP1 (tumor protein p53 binding protein 1)
- KHDC4 (KH domain containing 4, pre-mRNA splicing factor)
- CLEC4A (C-type lectin domain family 4 member A)
- CACNB1 (calcium voltage-gated channel auxiliary subunit beta 1)
- JMJD6 (jumonji domain containing 6, arginine demethylase and lysine hydroxylase)
- PARP1 (poly(ADP-ribose) polymerase 1)
- GNPDA1 (glucosamine-6-phosphate deaminase 1)
- FAM184A (family with sequence similarity 184 member A)
- SQOR (sulfide quinone oxidoreductase)
- MAP2K5 (mitogen-activated protein kinase kinase 5)
- MNAT1 (MNAT1 component of CDK activating kinase)
- CDH1 (cadherin 1)
- GK (glycerol kinase)
- COQ8A (coenzyme Q8A)
- DAXX (death domain associated protein)
- BCAT2 (branched chain amino acid transaminase 2)
- NUSAP1 (nucleolar and spindle associated protein 1)
- CLDN9 (claudin 9)
- ANKRD55 (ankyrin repeat domain 55)
- EML3 (EMAP like 3)
- SATB1 (SATB homeobox 1)
- BAD (BCL2 associated agonist of cell death)
- P4HTM (prolyl 4-hydroxylase, transmembrane)
- HAMP (hepcidin antimicrobial peptide)
- TIMP2 (TIMP metallopeptidase inhibitor 2)
- IQGAP1 (IQ motif containing GTPase activating protein 1)
- KIF14 (kinesin family member 14)
- ARPC2 (actin related protein 2/3 complex subunit 2)
- CYRIA (CYFIP related Rac1 interactor A)
- ATP6V1C1 (ATPase H+ transporting V1 subunit C1)
- COPB2 (coat protein complex I subunit beta 2)
- CENPE (centromere protein E)
- ELF5 (E74 like ETS transcription factor 5)
- PSMD2 (proteasome 26S subunit ubiquitin receptor, non-ATPase 2)
- CASKIN2 (CASK interacting protein 2)
- ARID3B (AT-rich interaction domain 3B)
- TWF2 (twinfilin actin binding protein 2)
- DIAPH2 (diaphanous related formin 2)
- DEGS1 (delta 4-desaturase, sphingolipid 1)
- DMAC2L (distal membrane arm assembly component 2 like)
- SPAG7 (sperm associated antigen 7)
- MAPKAPK2 (MAPK activated protein kinase 2)
- FLOT1 (flotillin 1)
- ARHGAP32 (Rho GTPase activating protein 32)
- DNAI2 (dynein axonemal intermediate chain 2)
- DSG2 (desmoglein 2)
- FKBP4 (FKBP prolyl isomerase 4)
- RALA (RAS like proto-oncogene A)
- NNT (nicotinamide nucleotide transhydrogenase)
- AGGF1 (angiogenic factor with G-patch and FHA domains 1)
- ARIH2 (ariadne RBR E3 ubiquitin protein ligase 2)
- COA1 (cytochrome c oxidase assembly factor 1)
- CPSF1 (cleavage and polyadenylation specific factor 1)
